CPC006 PC3 6H-BRD-A18763547-10.0
Homo sapiens, Enrichr library LINCS L1000 Chem Pert

Set type: genes differentially expressed after treatment with a drug or compound
Resource: https://clue.io/

Up-regulated or higher (78):
- AAGAB (alpha and gamma adaptin binding protein)
- ABI2 (abl interactor 2)
- ADH5 (alcohol dehydrogenase 5 (class III), chi polypeptide)
- AFF1 (ALF transcription elongation factor 1)
- ALDH3A1 (aldehyde dehydrogenase 3 family member A1)
- ANKRD12 (ankyrin repeat domain 12)
- APEH (acylaminoacyl-peptide hydrolase)
- APOE (apolipoprotein E)
- ATXN2L (ataxin 2 like)
- BCL10 (BCL10 immune signaling adaptor)
- CACYBP (calcyclin binding protein)
- CAPN1 (calpain 1)
- CAPN10 (calpain 10)
- CAPRIN1 (cell cycle associated protein 1)
- CASKIN2 (CASK interacting protein 2)
- CCL25 (C-C motif chemokine ligand 25)
- CCND1 (cyclin D1)
- CCZ1 (CCZ1 vacuolar protein trafficking and biogenesis associated)
- CD6 (CD6 molecule)
- CD81 (CD81 molecule)
- CFAP45 (cilia and flagella associated protein 45)
- CGREF1 (cell growth regulator with EF-hand domain 1)
- CHRDL1 (chordin like 1)
- CLEC4A (C-type lectin domain family 4 member A)
- CLN3 (CLN3 lysosomal/endosomal transmembrane protein, battenin)
- CLTA (clathrin light chain A)
- COL1A1 (collagen type I alpha 1 chain)
- DDX52 (DExD-box helicase 52)
- DECR2 (2,4-dienoyl-CoA reductase 2)
- DENR (density regulated re-initiation and release factor)
- DHRS12 (dehydrogenase/reductase 12)
- DICER1 (dicer 1, ribonuclease III)
- DLGAP4 (DLG associated protein 4)
- DMTN (dematin actin binding protein)
- DNAH3 (dynein axonemal heavy chain 3)
- DSG2 (desmoglein 2)
- EP300 (EP300 lysine acetyltransferase)
- EPOR (erythropoietin receptor)
- EPS8 (EGFR pathway substrate 8, signaling adaptor)
- FGFR1 (fibroblast growth factor receptor 1)
- FN1 (fibronectin 1)
- FOXC2 (forkhead box C2)
- GNAI3 (G protein subunit alpha i3)
- GPER1 (G protein-coupled estrogen receptor 1)
- GPR65 (G protein-coupled receptor 65)
- HNRNPH2 (heterogeneous nuclear ribonucleoprotein H2)
- HSP90B1 (heat shock protein 90 beta family member 1)
- IDH2 (isocitrate dehydrogenase (NADP(+)) 2)
- IDUA (alpha-L-iduronidase)
- ITGB3 (integrin subunit beta 3)
- ITIH3 (inter-alpha-trypsin inhibitor heavy chain 3)
- LAMB4 (laminin subunit beta 4)
- LOXL1 (lysyl oxidase like 1)
- MEAK7 (MTOR associated protein MEAK7)
- MRPL24 (mitochondrial ribosomal protein L24)
- MVB12B (multivesicular body subunit 12B)
- NAXD (NAD(P)HX dehydratase)
- NOTCH1 (notch receptor 1)
- NPAS1 (neuronal PAS domain protein 1)
- NR2F6 (nuclear receptor subfamily 2 group F member 6)
- OPRM1 (opioid receptor mu 1)
- PMP22 (peripheral myelin protein 22)
- PMPCA (peptidase, mitochondrial processing subunit alpha)
- PNLIPRP2 (pancreatic lipase related protein 2 (gene/pseudogene))
- PRPF18 (pre-mRNA processing factor 18)
- PTK2B (protein tyrosine kinase 2 beta)
- RAB11B (RAB11B, member RAS oncogene family)
- RARB (retinoic acid receptor beta)
- RECK (reversion inducing cysteine rich protein with kazal motifs)
- S100A13 (S100 calcium binding protein A13)
- SLC26A1 (solute carrier family 26 member 1)
- SLC27A3 (solute carrier family 27 member 3)
- SMC1A (structural maintenance of chromosomes 1A)
- ST3GAL6 (ST3 beta-galactoside alpha-2,3-sialyltransferase 6)
- TJAP1 (tight junction associated protein 1)
- TMT1A (thiol methyltransferase 1A)
- VAV3 (vav guanine nucleotide exchange factor 3)
- WASHC3 (WASH complex subunit 3)

Down-regulated or lower (37):
DPP6, FGA, LINC00652, EXOSC4, ABHD2, ASGR2, PPP1R17, HLA-DMA, NPM1, AMH, AADAC, LINC01565, IFNA2, RXYLT1, COBLL1, P4HTM, TRMT13, ZNF862, DCUN1D4, BLTP2, GAD1, TNIP1, AIF1, GABRE, PTPRK,
ADCY2, EXTL3, ARHGAP15, CSGALNACT2, SPEN, DDT, ARF1, AFF2, BZW1, ARL4C, CXCL13, EED
